# Re-Induction Baruch Science 2020 GSE162436 3

Organism: Homo sapiens
Source: Enrichr library RNAseq Automatic GEO Signatures Human
Set type: genes differentially expressed between conditions of a GEO RNA-seq study

Up-regulated or higher (250):
PLEKHA4 ADIPOR1 DSTYK PIP4P2 CLCN7 SPART HMCN1 IFFO2 NUDT3 MAGED2 UBE2H LINGO1 TRIP6 TCEAL4 PIP5K1A DENND5A NRSN2 WWC2 ESM1 RHEB GJC1 CCDC88A TMEM170B MYH10 ZNF512B
SMIM29 SEC22C SMO DGKI CYP27A1 APOE MAFG EVA1A EVC TBC1D16 PLS3 SPIRE1 BACE2 POLR3GL VIM SNHG32 AMZ2 SDC3 BBS10 ISYNA1 SLC43A3 MYO5A KIRREL1 SELENON ST3GAL1
RDX RHOQ CLIP4 RECQL LAMP2 TRIB2 GPNMB KATNAL1 MMP14 SHISA4 MLANA RCBTB1 PIP4K2B SIRPA PLAAT3 SCARF2 TEAD1 PSMB4 WDR81 SPP1 DIP2C ZNF362 GNS APMAP CHST10
NIN LDLRAD3 NAP1L1 LDHB DAAM2 LZTS1 AEBP1 HOXC4 ERF RB1 HOXC9 PPM1F TEAD2 PRKD1 KLHL21 PTPN14 HOXC5 TPP1 LY6E ARNT2 FEM1B CMTM3 FKBP10 NUCKS1 SRGAP2
NAV1 FMNL2 PRKAR1A GNB4 SLC29A1 RFX5 GAS1 MFGE8 GRINA TMEM9 GYPC PLXNA1 ETV5 OBSL1 TIMP2 FOXRED2 PJA1 IKBIP DEGS1 ASAP1 KCTD15 PMEL PLEKHO2 SRGAP2C MIMS2
CRIP2 QKI PLTP RP11-111K18.1 ROBO1 CEP170 BEX3 MAP1LC3B IFFO1 TTYH3 NEK7 LIX1L FAM167B SYDE1 EFR3B PXDC1 CD276 MITF GPX8 ATP8B2 DNAAF9 PHLDA3 GLMP AP1S2 KIFC3
ADARB1 DUSP4 ARPC1B MTSS2 FLOT1 RENBP P2RX7 GPR137B TBC1D24 SRGAP2B VAT1 DISC1 MCRIP1 KIF3C MFSD12 PARVB MSN CPNE1 COPS7A KIF26B PRRX1 MPDZ CELSR2 HOXC6 SGK1
ZCCHC17 ZNF106 FRMD6 OSTM1 ZNF281 RNF144A SLC23A2 ZNF697 TCEA2 MGP CRTAP C1orf216 ATRN RRAGD ATP6V1E2 YEATS2 RAB13 GLI3 RAB29 SACS PLOD3 ST3GAL6 WDFY2 PLOD1 PHF19
HSD17B14 AMOTL1 MRPS21 TRO SNX18 PHLDA1 PLCG1 ANXA5 IFI16 MAP4K4 RP11-382A20.3 CHST11 HIP1 ATP6V1F ELOVL5 SLC35B4 FAM78B FADS1 MAP3K3 DUXAP9 HSPB1 HLTF AKT3 CD63 ANKRD6
NCKAP5L CALU TSPAN4 CUL7 STX6 SERPINE2 DCBLD2 WDR91 GAS7 ZMAT3 SLC39A6 TBC1D20 OSBPL8 SHOX2 ST3GAL3 RHOBTB2 PEA15 HEXA CYTH3 KIAA1614 CTSF RTL8C SLC27A1 TSPAN9 PPT1

Down-regulated or lower (250):
ARL14, FABP1, EPB41L4B, SATB2, HNRNPA1P17, NR3C2, FCGBP, SGPP2, TRIM10, S100A14, TSPAN1, MISP, RNF186, RAB19, HNF4A, LIPH, GPA33, A1CF, NR5A2, NXPE4, IRF6, SGK2, NPY4R, AGR3, VIPR1,
MEP1A, SACK1B, ADAMDEC1, CLDN3, AOC1, MAOA, SLC39A5, TMEM184A, GCG, SST, GAL3ST2, RPL9P28, HNF1A, GCNT3, EPHA7, DDC, CAPN13, ERN2, ANKS4B, RP11-172C16.4, POF1B, FER1L6, BCL2L15, SOWAHB, FUT3,
FUT2, SLC26A3, KRT8, CPA6, SLC5A1, TRIM15, UGT1A9, MUC1, LLGL2, KLF4, KB-1247B1.1, TRABD2A, SLC9A2, SLC44A4, TFF3, BICDL2, CLCA4, GDA, CFTR, UGT1A13P, CLRN3, SIDT1, RFX6, LGALS4, MUC3A,
CDC50B, INAVA, TMEM45B, FAM110C, SI, LRRC31, TNFRSF11A, LRRC26, RAPGEFL1, RASSF6, CCDC68, EPHA10, CDX1, MCTP2, CGN, EPCAM, PRR15L, TMPRSS4, SCARA5, PLAC8, FOXA2, PPP1R14D, B3GNT6, DSC2, EPPK1,
RP11-1396O13.1, FGFBP1, CXADR, MALL, SDR42E1, TMC5, VSIG2, GGT6, BTNL3, IGHA2, CLDN7, TRPC7, GMDS, RP11-77K12.7, ARHGEF38, LRIT2, TTC22, ARHGAP8, IHH, AP1M2, RAD17P1, PRAC1, ESRP2, PRSS3, ALPI,
SMIM22, F2RL1, UGT1A4, PITPNM3, FUT6, NXPE1, C6orf132, PLS1, PRSS8, KLF5, SCNN1A, USH1C, NIPAL1, PKP2, HSD11B2, QTRT1P1, SAMD12, ST6GALNAC1, CHGA, MAL2, TPH1, SCNN1B, ZG16, TMIGD1, ATP2C2,
AGR2, KRT19, MYB, ITLN1, CDX2, ENPP3, MUC13, MARVELD2, MUC2, FOXA1, MYO1A, TMEM125, LRRC19, FZD5, TINAG, ELAPOR1, SACK1E, TMPRSS2, SDCBP2, MUC12, UGT2A3, ISX, KLK1, GPR15LG, PHGR1,
SYT13, GPX2, RAB25, HID1, KRT20, VIL1, CNKSR1, CBLC, MXD1, TMEM238L, OVOL1, PLCE1, HTR4, PIGR, MUC5B, GUCA2A, SEMA4G, SCGN, EXPH5, CD24, PRR15, CDH17, XDH, FA2H, SH3RF2,
HES2, TMC4, SPACA4, UGT1A8, CLDN8, GPR35, EPS8L3, B3GNT3, GP9, NRARP, SLC60A1, XK, HEPACAM2, C9orf152, EPN3, B3GALT5, SPIB, KCNK1, CA2, BCAS1, ATOH1, TSPAN8, SLC13A2, ELF3, GRHL2,
PCDH19, TJP3, NXPE2, NOX1, FAM3D, CLDN4, PLEKHG6, HNF1B, CEACAM5, BCL2L14, GPR39, ABO, YBX1P7, BNIP5, SPDEF, COL17A1, PYY, UGT1A10, ADH1C, CEACAM7, CLIC5, OVOL2, CWH43, LRATD1, RP11-48O20.5

Study: GSE162436
